Organism: Homo sapiens
Source: Harmonizome dataset LINCS L1000 CMAP Signatures of Differentially Expressed Genes for Small Molecules
Set type: small molecule perturbation
Association: gene-small molecule associations by differential expression of gene following small molecule perturbation
Measurement: gene expression by L1000 assay

Increased expression (103):
- RGCC (regulator of cell cycle)
- TSC22D3 (TSC22 domain family member 3)
- MXI1 (MAX interactor 1, dimerization protein)
- ASS1 (argininosuccinate synthase 1)
- GDF15 (growth differentiation factor 15)
- HSPH1 (heat shock protein family H (Hsp110) member 1)
- HILPDA (hypoxia inducible lipid droplet associated)
- JUND (JunD proto-oncogene, AP-1 transcription factor subunit)
- CDKN1C (cyclin dependent kinase inhibitor 1C)
- EGR3 (early growth response 3)
- SLC2A3 (solute carrier family 2 member 3)
- ZFP36 (ZFP36 zinc finger CCCH-type)
- DDIT3 (DNA damage inducible transcript 3)
- BAG3 (BAG cochaperone 3)
- TOB1 (transducer of ERBB2, 1)
- HLA-DQA1 (major histocompatibility complex, class II, DQ alpha 1)
- LAPTM5 (lysosomal protein transmembrane 5)
- RNMT (RNA guanine-7 methyltransferase)
- SIK1 (salt inducible kinase 1)
- FTH1 (ferritin heavy chain 1)
- SLC5A3 (solute carrier family 5 member 3)
- BNIP3L (BCL2 interacting protein 3 like)
- IL32 (interleukin 32)
- ZFP36L1 (ZFP36 like 1 zinc finger CCCH-type)
- ZNF395 (zinc finger protein 395)
- PGK1 (phosphoglycerate kinase 1)
- MT1X (metallothionein 1X)
- BNIP3 (BCL2 interacting protein 3)
- PDE2A (phosphodiesterase 2A)
- SCD (stearoyl-CoA desaturase)
- GFOD1 (Gfo/Idh/MocA-like oxidoreductase domain containing 1)
- SLC38A1 (solute carrier family 38 member 1)
- TCEAL2 (transcription elongation factor A like 2)
- UGDH (UDP-glucose 6-dehydrogenase)
- MB (myoglobin)
- AKAP13 (A-kinase anchoring protein 13)
- CXCR4 (C-X-C motif chemokine receptor 4)
- ACKR3 (atypical chemokine receptor 3)
- TRIB3 (tribbles pseudokinase 3)
- BTG2 (BTG anti-proliferation factor 2)
- 1060P11.3
- ATF3 (activating transcription factor 3)
- RHOB (ras homolog family member B)
- DLK1 (delta like non-canonical Notch ligand 1)
- SLC2A1 (solute carrier family 2 member 1)
- CEBPB (CCAAT enhancer binding protein beta)
- EGR2 (early growth response 2)
- PFKFB3 (6-phosphofructo-2-kinase/fructose-2,6-biphosphatase 3)
- NFIL3 (nuclear factor, interleukin 3 regulated)
- NDRG1 (N-myc downstream regulated 1)
- EGR1 (early growth response 1)
- LOC100272216
- NEB (nebulin)
- P4HA1 (prolyl 4-hydroxylase subunit alpha 1)
- INSIG1 (insulin induced gene 1)
- KLF4 (KLF transcription factor 4)
- NR4A2 (nuclear receptor subfamily 4 group A member 2)
- NR4A1 (nuclear receptor subfamily 4 group A member 1)
- UCP2 (uncoupling protein 2)
- VLDLR (very low density lipoprotein receptor)
- AK4 (adenylate kinase 4)
- FOS (Fos proto-oncogene, AP-1 transcription factor subunit)
- RGS16 (regulator of G protein signaling 16)
- JUN (Jun proto-oncogene, AP-1 transcription factor subunit)
- ZNF292 (zinc finger protein 292)
- JUNB (JunB proto-oncogene, AP-1 transcription factor subunit)
- MMP3 (matrix metallopeptidase 3)
- SQSTM1 (sequestosome 1)
- GPI (glucose-6-phosphate isomerase)
- MEG3 (maternally expressed 3)
- DDIT4 (DNA damage inducible transcript 4)
- CFD (complement factor D)
- ENO2 (enolase 2)
- PRKCB (protein kinase C beta)
- STC1 (stanniocalcin 1)
- GAL (galanin and GMAP prepropeptide)
- IER5 (immediate early response 5)
- MT1F (metallothionein 1F)
- GAREM1 (GRB2 associated regulator of MAPK1 subtype 1)
- DENND1B (DENN domain containing 1B)
- FOSB (FosB proto-oncogene, AP-1 transcription factor subunit)
- S100P (S100 calcium binding protein P)
- ITM2A (integral membrane protein 2A)
- NPC1 (NPC intracellular cholesterol transporter 1)
- CHI3L1 (chitinase 3 like 1)
- HSPA1A (heat shock protein family A (Hsp70) member 1A)
- MLLT11 (MLLT11 transcription factor 7 cofactor)
- CHAC1 (ChaC glutathione specific gamma-glutamylcyclotransferase 1)
- VEGFA (vascular endothelial growth factor A)
- SEL1L3 (SEL1L family member 3)
- CLEC2B (C-type lectin domain family 2 member B)
- HMOX1 (heme oxygenase 1)
- FABP4 (fatty acid binding protein 4)
- DUSP1 (dual specificity phosphatase 1)
- TNNT1 (troponin T1, slow skeletal type)
- DUSP2 (dual specificity phosphatase 2)
- DNAJB1 (DnaJ heat shock protein family (Hsp40) member B1)
- HK2 (hexokinase 2)
- PPP1R15A (protein phosphatase 1 regulatory subunit 15A)
- HSPA6 (heat shock protein family A (Hsp70) member 6)
- EVI2A (ecotropic viral integration site 2A)
- ME1 (malic enzyme 1)
- CDKN1A (cyclin dependent kinase inhibitor 1A)

Decreased expression (37):
ABCE1, ALDH1A1, ANPEP, CALD1, CCL20, CCNA2, CCND1, CD24, CD59, CDC20, DCPS, DKK1, DLC1, ENPP2, EREG, HMGA2, HOXA10, HOXA5, IFI44L, IFITM2, IFITM3, INPP5A, MARCKS, MTCL1, MX1,
MX2, MYC, PDLIM2, PDLIM5, POLE2, POSTN, PRPF4, RRS1, SPRR1B, THBS1, U2AF1, UTP3

Set: BRD-K12393722_1-benzhydryl-4-[(5-methyl-4-nitroisoxazol-3-yl)carbonyl]piperazine BRD-K12393722_HA1E_6.0_h_10.0_um
